# DCAF13

Organism: Homo sapiens
Source: Harmonizome dataset LINCS L1000 CMAP CRISPR Knockout Consensus Signatures
Set type: gene perturbation
Association: gene-gene associations by differential expression of gene A following perturbation of gene B
Measurement: gene expression by L1000 assay

DDB1 and CUL4 associated factor 13.  (NCBI Entrez Gene Database, 25879)

Increased expression (250):
XPO7 IGFBP5 HS2ST1 NR2F1 SERPINA1 WDR7 RARRES1 ADD3 SPARC GZMB CXADR DIRAS3 ARID4A A2M MMP12 HOPX PLAT PCYOX1L RTN1 THYN1 PRKCA PTTG1 ACAA2 FABP1 STEAP1
RCN2 ACSL5 PRF1 DCXR RPA3 FCGBP SERPINB6 EGR2 SYT11 FGFR3 GBP1 CDH1 HMGB3 BIRC5 PITPNC1 CBFB GLUL BEX1 CDCA4 ACAT2 ID4 LRP4 CCL5 ALDOC CSPG5
CD8A CLCA1 ECI2 CACNA2D2 CD302 ENO2 SORBS1 UBE2E3 CD2 TGFBR2 CIAO3 ACYP2 SCG5 LYZ PDLIM3 FERMT1 EPHB2 EPCAM TSPAN7 CDKN2C PLN ADK ADO NUDT21 RPRD1A
COL1A2 ADH5 ZFP36L2 NCAM1 MAP2K6 SULF1 RNASEH2A PTPRN2 SATB2 TMEM38B CCNB1 HADHA PRRX1 PLA2G2A ITGB3BP RCAN1 NELL2 TOX GZMA SDHAF3 F8 F2R SORL1 DACH1 GGH
SELENOP SIRT3 POLE2 NRN1 CASP1 LGR5 TMEM14A PLSCR4 ELP4 CALD1 TRMT5 SORD THAP12 PRR5L PLS3 VIL1 CPVL BGN TYROBP GZMH TMEM50B GCA TMT1A ADORA2B CFI
CCR5 GPSM2 PEX11A PPP2R5C GZMK ERAP2 TPGS2 ASCL1 RADX ACYP1 KLHL23 MYBL1 DEK DHFR SPON1 DET1 LEFTY1 SLC6A1 XIC HMMR DUT SLC35A5 PPT1 HMGCR DLK1
APOLD1 IL17RB DPYSL3 TMEM47 LAGE3 SRGN PCP4 RAB23 CDC7 EFEMP1 CD69 NR1D2 PCCA SLA PSME1 GFAP ACTA2 MEN1 PROX1 SELENOF IFT52 NHS RPA2 HPF1 ARL3
TARDBP ASH2L OLFM4 NEBL NUDT11 ZNF177 GMDS DDHD2 NUDT6 ATRAID GPR171 MYCL LINC00623 DNASE1L3 FAM162A TRPS1 SPTSSA ELP5 B4GALT6 APIP PIGN LOC730101 C1QBP FYB1 TMSB15A
ARPC5 TIPRL PRDX4 SMYD2 ACP6 GINS1 TMX1 GCH1 PCSK1 PDIA3 ELOVL6 ALDH3A2 ACSF2 PLA2G12A FAM169A CDH3 BMI1 COL10A1 GPA33 FKBP10 SYNE3 HMGN4 LTBP1 TPX2 CDKN1B
CD200 NTRK2 AKR7A2 LOX PSRC1 CENPX ITGA4 KLRB1 NUCKS1 RBBP4 SLC5A6 NEK2 KIF20A EXTL2 C11orf71 NOX1 TAF9B PID1 TIMM17B PKIG MUC2 GLT8D1 TXNL1 PRKD3 TFF3

Decreased expression (249):
PLK2 HSPA1A HSPB1 TNFSF10 MGLL CRYAB HMOX1 HERPUD1 GPNMB PDZK1IP1 RRAGD RBM47 HSPB8 ATP6V1D CITED2 TUFT1 ACSL1 CHAC1 SULT1C2 S100A11 CA2 WASHC4 MET DEFB1 ANXA3
APOD KRT7 RND3 SERPINB2 FIS1 CUX1 S100P CDKN1A GSTP1 PLAAT3 GPRC5A INAVA STAT6 TRIP6 TPD52L1 KLK11 ASNS CTSH TCN1 AMIGO2 PLA1A TFPI2 PPP1R3C SLC38A1 IER5
S100A12 DNAJA3 JCHAIN AKR1B1 MTCL1 TUBA4A PPP1R15A CARMIL1 POU2AF1 DAPK1 IGF2BP3 KAZN CPM HPGD PERP CRISP3 RNF6 MYC NPC1 SGK1 GALNT14 BTG1 AMOTL2 KRT23 FXYD2
CEACAM6 TSC22D2 AKR1B10 STXBP2 SLPI TIPARP OSR2 MB SSBP2 CTSD GADD45A KRT14 ANXA4 EEF1A2 L1CAM SCGB2A1 SPON2 MVP ZKSCAN1 DNAJB2 INPP4B AZGP1 ZNF91 CCNG2 STC2
CTSA RRAGC CYB5R2 YBX3 RTN2 CYP1B1 CD40 IFI27 NIBAN1 TNFAIP2 RHOD NXN RAPGEF2 LSM5 GAREM1 GPRC5B CA12 ZNF394 DUSP4 ALDH2 PPFIBP2 DUSP5 IFIT3 RHOF BRD4
AHNAK2 PELI1 UPK1B HSPA4L RAB9A GRN NUPR1 PFKM QPCT GULP1 RELB ELF1 FTH1 PKD2 ATP5MF DDIT3 PYCARD SOD2 POLDIP2 TYMP CYB5R1 PLEKHA5 FOLR1 CD37 BIK
GCNT3 H2BC5 CD55 RAB11FIP1 CALML5 SLC3A2 NUDT9 SMURF1 KLK5 SST LAMA3 SOX4 CLU SCGB1D2 PLBD1 FOXO1 MAP1LC3B ARHGAP29 MBNL2 SLC31A2 SLC18A1 SLC7A7 CKAP4 KLF5 WASL
EIF2AK3 CXCL5 SLC7A5 HECA RAB38 PLXNB2 NFKBIA ITGA3 CAV2 CLDN10 EZR ALOX5 NEAT1 PRSS8 MICALL1 LYPD3 TRAF3IP2 TNIP1 AFF1 GLS SCAF11 TACSTD2 GPR143 CNOT4 MID1IP1
MYH9 SLTM GPX3 HSPA2 NCF1C SFRP1 IL6R PKD1P1 TXNRD1 ELF4 GAB2 MITF DSE BTBD3 NFE2L1 DOCK9 LRRFIP1 IGF2R MOAP1 CYP4B1 NAV3 DCLK1 CFD NRCAM KLK10
SQSTM1 UGCG TNFSF9 PARVB BAZ2B PLIN2 ZFP36L1 MS4A3 PMP22 PLEKHM1 PPP2R3A IRS2 TNPO3 P4HA2 ACTC1 DKK1 SERPINB8 MGRN1 DNAJC2 MLPH NEFH CTSG ATP6V0C TGFA

Link: https://ncbi.nlm.nih.gov/gene/25879
